# 24hr triamterene

Organism: Rattus norvegicus
Source: Enrichr library TG GATES 2020
Set type: genes differentially expressed in rat or human cells and tissues after a compound
Resource: https://toxico.nibiohn.go.jp/english/

Genes (86):
Aqp1, Zwilch, Top2a, Ncapd2, Slc22a4, Aurkb, Pclaf, Cdk1, Ca3, Gfra1, Pttg1, Ezh2, Hmmr, Tab3, Dao, Cdca8, Nim1k, Cenpf, Parpbp, Rrm1, Casp12, Bub1, Ccnb2, Chtf18, Psip1,
Ratnp-3b, Rbl1, Tusc3, Rcan1, Kif20a, Tcf19, Cdca3, Igf2bp3, H2ax, Pbk, Pspc1, Tacc3, Tfrc, Saxo6, Ggt5, CRXOS, Tmem9, Slc22a8, Plk1, Mdc1, Kif22, Hook3, Cyfip2, Nuf2, Cenpw,
Mki67, LOC100912449, Spc25, Trim59, Ube2c, Pcnx4, Aspm, Hnrnpa1, Crybg2, Spc24, Tmem79, Ect2, Ttk, Lyz2, Bcl3, Cpne8, Racgap1, Prc1, Kif20b, Tk1, Ripk3, Plk4, Ccnb1, Tubb6, Knstrn,
Shcbp1, Smc4, Srxn1, Nusap1, Aldh1b1, Cdh17, Sack1d, Ccna2, Cdc20, Cep70, Prkaa1
